# Ropivacaine (hydrochloride monohydrate)_NCI-H23

Organism: Homo sapiens
Source: Harmonizome dataset Tahoe Therapeutics Tahoe 100M Perturbation Atlas
Set type: drug perturbation
Association: gene-drug perturbation associations by differential expression of gene following drug perturbation
Measurement: gene expression by RNA-seq

Ropivacaine (hydrochloride monohydrate) perturbation in NCI-H23 cell line (Tahoe Therapeutics)

Increased expression (100):
- AKAP12 (A-kinase anchoring protein 12)
- ITPR2 (inositol 1,4,5-trisphosphate receptor type 2)
- TMSB10 (thymosin beta 10)
- YBX3 (Y-box binding protein 3)
- UBC (ubiquitin C)
- PITPNC1 (phosphatidylinositol transfer protein cytoplasmic 1)
- FMNL2 (formin like 2)
- TANC2 (tetratricopeptide repeat, ankyrin repeat and coiled-coil containing 2)
- THSD4 (thrombospondin type 1 domain containing 4)
- DNAJC5 (DnaJ heat shock protein family (Hsp40) member C5)
- MTHFD1L (methylenetetrahydrofolate dehydrogenase (NADP+ dependent) 1 like)
- EIF4G3 (eukaryotic translation initiation factor 4 gamma 3)
- TM4SF1 (transmembrane 4 L six family member 1)
- SCD (stearoyl-CoA desaturase)
- OSMR (oncostatin M receptor)
- GBE1 (1,4-alpha-glucan branching enzyme 1)
- MT2A (metallothionein 2A)
- AFF3 (ALF transcription elongation factor 3)
- IMMP2L (inner mitochondrial membrane peptidase subunit 2)
- ACTG1 (actin gamma 1)
- IFI6 (interferon alpha inducible protein 6)
- PTPRF (protein tyrosine phosphatase receptor type F)
- ANKRD36 (ankyrin repeat domain 36)
- PRKCE (protein kinase C epsilon)
- SMURF2 (SMAD specific E3 ubiquitin protein ligase 2)
- WWOX (WW domain containing oxidoreductase)
- KCNMA1 (potassium calcium-activated channel subfamily M alpha 1)
- HIVEP2 (HIVEP zinc finger 2)
- RIMS2 (regulating synaptic membrane exocytosis 2)
- DOCK5 (dedicator of cytokinesis 5)
- MCL1 (MCL1 apoptosis regulator, BCL2 family member)
- SLC2A3 (solute carrier family 2 member 3)
- MDGA2 (MAM domain containing glycosylphosphatidylinositol anchor 2)
- ERRFI1 (ERBB receptor feedback inhibitor 1)
- RPS3 (ribosomal protein S3)
- SFPQ (splicing factor proline and glutamine rich)
- ZSWIM6 (zinc finger SWIM-type containing 6)
- JUN (Jun proto-oncogene, AP-1 transcription factor subunit)
- RPS27A (ribosomal protein S27a)
- VMP1 (vacuole membrane protein 1)
- PDE10A (phosphodiesterase 10A)
- HMGA2 (high mobility group AT-hook 2)
- KLF6 (KLF transcription factor 6)
- CUX1 (cut like homeobox 1)
- SUPT3H (SPT3 homolog, SAGA and STAGA complex component)
- FOS (Fos proto-oncogene, AP-1 transcription factor subunit)
- PDE8A (phosphodiesterase 8A)
- CALD1 (caldesmon 1)
- VCL (vinculin)
- ATP11A (ATPase phospholipid transporting 11A)
- VPS13B (vacuolar protein sorting 13 homolog B)
- DPYSL2 (dihydropyrimidinase like 2)
- BNIP3L (BCL2 interacting protein 3 like)
- CHIC2 (cysteine rich hydrophobic domain 2)
- EXOC6B (exocyst complex component 6B)
- LPP (LIM domain containing preferred translocation partner in lipoma)
- ASAP1 (ArfGAP with SH3 domain, ankyrin repeat and PH domain 1)
- EML4 (EMAP like 4)
- NR4A3 (nuclear receptor subfamily 4 group A member 3)
- DIAPH2 (diaphanous related formin 2)
- GRAMD1B (GRAM domain containing 1B)
- ACTN1 (actinin alpha 1)
- SPRED2 (sprouty related EVH1 domain containing 2)
- STC1 (stanniocalcin 1)
- PPM1L (protein phosphatase, Mg2+/Mn2+ dependent 1L)
- FNDC3B (fibronectin type III domain containing 3B)
- RABGAP1L (RAB GTPase activating protein 1 like)
- HLA-B (major histocompatibility complex, class I, B)
- TCIM (transcriptional and immune response regulator)
- ITGA2 (integrin subunit alpha 2)
- TPM2 (tropomyosin 2)
- RAB7A (RAB7A, member RAS oncogene family)
- HOMER1 (homer scaffold protein 1)
- FLNA (filamin A)
- PRELID2 (PRELI domain containing 2)
- LOXL2 (lysyl oxidase like 2)
- KCNQ5 (potassium voltage-gated channel subfamily Q member 5)
- NT5E (5'-nucleotidase ecto)
- CDK17 (cyclin dependent kinase 17)
- TRIM9 (tripartite motif containing 9)
- EXT1 (exostosin glycosyltransferase 1)
- SIK3 (SIK family kinase 3)
- EXOC4 (exocyst complex component 4)
- SAMD4A (sterile alpha motif domain containing 4A)
- POTEF (POTE ankyrin domain family member F)
- PTPRN2 (protein tyrosine phosphatase receptor type N2)
- IER3 (immediate early response 3)
- DOCK1 (dedicator of cytokinesis 1)
- ETV6 (ETS variant transcription factor 6)
- ABL2 (ABL proto-oncogene 2, non-receptor tyrosine kinase)
- CACNA2D1 (calcium voltage-gated channel auxiliary subunit alpha2delta 1)
- ANKRD36B (ankyrin repeat domain 36B)
- STAT3 (signal transducer and activator of transcription 3)
- PDE4B (phosphodiesterase 4B)
- NR4A2 (nuclear receptor subfamily 4 group A member 2)
- CTNND1 (catenin delta 1)
- SLC9A1 (solute carrier family 9 member A1)
- FAM13A (family with sequence similarity 13 member A)
- ANGPTL4 (angiopoietin like 4)
- PHC2 (polyhomeotic homolog 2)

Decreased expression (100):
- TFPI2 (tissue factor pathway inhibitor 2)
- PABPC1 (poly(A) binding protein cytoplasmic 1)
- GAPDH (glyceraldehyde-3-phosphate dehydrogenase)
- HSP90B1 (heat shock protein 90 beta family member 1)
- RPL35A (ribosomal protein L35a)
- VIM (vimentin)
- HSPA5 (heat shock protein family A (Hsp70) member 5)
- TOP2A (DNA topoisomerase II alpha)
- CSDE1 (cold shock domain containing E1)
- POLR2A (RNA polymerase II subunit A)
- MKI67 (marker of proliferation Ki-67)
- EEF1A1 (eukaryotic translation elongation factor 1 alpha 1)
- TXNRD1 (thioredoxin reductase 1)
- CALM2 (calmodulin 2)
- NCAPD2 (non-SMC condensin I complex subunit D2)
- HSP90AB1 (heat shock protein 90 alpha family class B member 1)
- RPLP1 (ribosomal protein lateral stalk subunit P1)
- KPNB1 (karyopherin subunit beta 1)
- RPL23 (ribosomal protein L23)
- NIPBL (NIPBL cohesin loading factor)
- RPS6 (ribosomal protein S6)
- YBX1 (Y-box binding protein 1)
- RPS8 (ribosomal protein S8)
- PTMA (prothymosin alpha)
- NPM1 (nucleophosmin 1)
- ARID2 (AT-rich interaction domain 2)
- HSPD1 (heat shock protein family D (Hsp60) member 1)
- ATP5F1B (ATP synthase F1 subunit beta)
- SYNE2 (spectrin repeat containing nuclear envelope protein 2)
- EGR1 (early growth response 1)
- RPS27 (ribosomal protein S27)
- WNK1 (WNK lysine deficient protein kinase 1)
- GOLGA4 (golgin A4)
- GOLGB1 (golgin B1)
- SMC4 (structural maintenance of chromosomes 4)
- LDHB (lactate dehydrogenase B)
- NUCKS1 (nuclear casein kinase and cyclin dependent kinase substrate 1)
- HNRNPU (heterogeneous nuclear ribonucleoprotein U)
- PDIA3 (protein disulfide isomerase family A member 3)
- ZFR (zinc finger RNA binding protein)
- ACTR2 (actin related protein 2)
- SCAF11 (SR-related CTD associated factor 11)
- PKM (pyruvate kinase M1/2)
- RPL3 (ribosomal protein L3)
- PGK1 (phosphoglycerate kinase 1)
- PIP5K1A (phosphatidylinositol-4-phosphate 5-kinase type 1 alpha)
- PPP2R5E (protein phosphatase 2 regulatory subunit B'epsilon)
- MATR3 (matrin 3)
- RPS29 (ribosomal protein S29)
- CBX3 (chromobox 3)
- PDE4D (phosphodiesterase 4D)
- HNRNPA2B1 (heterogeneous nuclear ribonucleoprotein A2/B1)
- LRPPRC (leucine rich pentatricopeptide repeat containing)
- RPL12 (ribosomal protein L12)
- STAT1 (signal transducer and activator of transcription 1)
- PRRC2C (proline rich coiled-coil 2C)
- DLGAP5 (DLG associated protein 5)
- PHIP (PHIP subunit of CUL4-Ring ligase complex)
- RPLP0 (ribosomal protein lateral stalk subunit P0)
- HP1BP3 (heterochromatin protein 1 binding protein 3)
- IGF2BP3 (insulin like growth factor 2 mRNA binding protein 3)
- CCT4 (chaperonin containing TCP1 subunit 4)
- SRGAP1 (SLIT-ROBO Rho GTPase activating protein 1)
- PPFIA1 (PPFI scaffold protein A1)
- UBE2H (ubiquitin conjugating enzyme E2 H)
- RPL26 (ribosomal protein L26)
- TUBB (tubulin beta class I)
- CENPF (centromere protein F)
- TAF15 (TATA-box binding protein associated factor 15)
- RPL5 (ribosomal protein L5)
- RPS20 (ribosomal protein S20)
- EIF3A (eukaryotic translation initiation factor 3 subunit A)
- SF3B2 (splicing factor 3b subunit 2)
- ASH1L (ASH1 like histone lysine methyltransferase)
- PCBP2 (poly(rC) binding protein 2)
- R3HDM1 (R3H domain containing 1)
- TAGLN2 (transgelin 2)
- H1-0 (H1.0 linker histone)
- RPL37 (ribosomal protein L37)
- EIF1 (eukaryotic translation initiation factor 1)
- KTN1 (kinectin 1)
- RPS19 (ribosomal protein S19)
- RPL38 (ribosomal protein L38)
- PPP1R12A (protein phosphatase 1 regulatory subunit 12A)
- GATAD2B (GATA zinc finger domain containing 2B)
- MIS18BP1 (MIS18 binding protein 1)
- TPX2 (TPX2 microtubule nucleation factor)
- RPL34 (ribosomal protein L34)
- EIF4B (eukaryotic translation initiation factor 4B)
- RPLP2 (ribosomal protein lateral stalk subunit P2)
- SF3B1 (splicing factor 3b subunit 1)
- FBL (fibrillarin rRNA 2'-O-methyltransferase)
- RPS23 (ribosomal protein S23)
- RPL30 (ribosomal protein L30)
- RPL28 (ribosomal protein L28)
- KIF5B (kinesin family member 5B)
- COG5 (component of oligomeric golgi complex 5)
- KMT2A (lysine methyltransferase 2A)
- RPS2 (ribosomal protein S2)
- SRP54 (signal recognition particle 54)
